Organism: Homo sapiens
Source: Harmonizome dataset Tahoe Therapeutics Tahoe 100M Perturbation Atlas
Set type: drug perturbation
Association: gene-drug perturbation associations by differential expression of gene following drug perturbation
Measurement: gene expression by RNA-seq

Increased expression (100):
FTL, IGFBP3, UBC, ZSWIM6, H1-0, KDM5B, GRB10, FTH1, BASP1, SAMD4A, UBE2H, TANC2, FLNB, SDC4, CXCL8, RPL4, P4HA1, SLC2A1, PTMA, TSC22D2, GOLGB1, ARIH1, LIMCH1, POLR2A, JARID2,
MAP1B, RREB1, RPL35A, RAB7A, TIMP2, SERINC5, TTC3, CLIP2, SEMA3B, VIM, SLC2A3, BAIAP2L1, TNFRSF10D, FNIP1, RTN3, PPP1R13B, PFKFB4, RNF213, SEC31A, ABL2, MSI2, PHF21A, VEGFA, PAG1, EGR1,
RAD51B, HLA-A, PALLD, MICAL3, CTBP2, MAP3K13, COPB1, INTS6, LPP, FBXL2, RAI14, ABCA1, CAVIN1, ENO2, DDX60, TUFT1, GOLPH3L, SH3KBP1, TUSC3, TPM4, RALA, ARID4B, SKAP2, RBM47, SLC9A1,
P4HB, EGLN3, DYNC1H1, TNRC6B, RCOR1, YWHAG, FBXO11, PDXK, ZBTB20, FAM168A, AHNAK, RABGEF1, AFMID, COPA, MCTP1, HERC4, NUFIP2, DCAF6, RPS29, SRRM2, TNFRSF10B, UBAP2, DENND5B, HDAC9, RERE

Decreased expression (100):
- FN1 (fibronectin 1)
- ASPH (aspartate beta-hydroxylase)
- GAPDH (glyceraldehyde-3-phosphate dehydrogenase)
- NDRG1 (N-myc downstream regulated 1)
- ITGA2 (integrin subunit alpha 2)
- NAMPT (nicotinamide phosphoribosyltransferase)
- DCBLD2 (discoidin, CUB and LCCL domain containing 2)
- HSPA5 (heat shock protein family A (Hsp70) member 5)
- ERO1A (endoplasmic reticulum oxidoreductase 1 alpha)
- LAMC2 (laminin subunit gamma 2)
- NPM1 (nucleophosmin 1)
- S100A6 (S100 calcium binding protein A6)
- TXNRD1 (thioredoxin reductase 1)
- CTNNB1 (catenin beta 1)
- HMGB2 (high mobility group box 2)
- HSPA8 (heat shock protein family A (Hsp70) member 8)
- ITGB1 (integrin subunit beta 1)
- TMSB10 (thymosin beta 10)
- TRIO (trio Rho guanine nucleotide exchange factor)
- ALCAM (activated leukocyte cell adhesion molecule)
- CALM2 (calmodulin 2)
- TPT1 (tumor protein, translationally-controlled 1)
- ATP1B1 (ATPase Na+/K+ transporting subunit beta 1)
- HMGA1 (high mobility group AT-hook 1)
- TOP2A (DNA topoisomerase II alpha)
- LDHA (lactate dehydrogenase A)
- RPL34 (ribosomal protein L34)
- NFKB1 (nuclear factor kappa B subunit 1)
- LMO7 (LIM domain 7)
- NUCKS1 (nuclear casein kinase and cyclin dependent kinase substrate 1)
- RAD21 (RAD21 cohesin complex component)
- TMSB4X (thymosin beta 4 X-linked)
- DSG2 (desmoglein 2)
- MT2A (metallothionein 2A)
- RICTOR (RPTOR independent companion of MTOR complex 2)
- CAPN2 (calpain 2)
- RPL32 (ribosomal protein L32)
- HSP90B1 (heat shock protein 90 beta family member 1)
- HIF1A (hypoxia inducible factor 1 subunit alpha)
- FNDC3B (fibronectin type III domain containing 3B)
- MAP4K5 (mitogen-activated protein kinase kinase kinase kinase 5)
- RPL12 (ribosomal protein L12)
- PAPOLA (poly(A) polymerase alpha)
- RPL7 (ribosomal protein L7)
- HNRNPA2B1 (heterogeneous nuclear ribonucleoprotein A2/B1)
- MSMO1 (methylsterol monooxygenase 1)
- ADAM9 (ADAM metallopeptidase domain 9)
- MARCHF6 (membrane associated ring-CH-type finger 6)
- MAL2 (mal, T cell differentiation protein 2)
- RPS3 (ribosomal protein S3)
- ERRFI1 (ERBB receptor feedback inhibitor 1)
- RPLP0 (ribosomal protein lateral stalk subunit P0)
- CDK17 (cyclin dependent kinase 17)
- TFG (trafficking from ER to golgi regulator)
- YWHAZ (tyrosine 3-monooxygenase/tryptophan 5-monooxygenase activation protein zeta)
- RPLP2 (ribosomal protein lateral stalk subunit P2)
- DSCAM (DS cell adhesion molecule)
- MKI67 (marker of proliferation Ki-67)
- EPCAM (epithelial cell adhesion molecule)
- RACK1 (receptor for activated C kinase 1)
- RPS2 (ribosomal protein S2)
- CLINT1 (clathrin interactor 1)
- NCKAP1 (NCK associated protein 1)
- DHX15 (DEAH-box helicase 15)
- RPL17-C18orf32 (RPL17-C18orf32 readthrough)
- PGK1 (phosphoglycerate kinase 1)
- MBNL1 (muscleblind like splicing regulator 1)
- ARRDC3 (arrestin domain containing 3)
- BNIP3L (BCL2 interacting protein 3 like)
- RASA2 (RAS p21 protein activator 2)
- RPS19 (ribosomal protein S19)
- NFKBIA (NFKB inhibitor alpha)
- YBX3 (Y-box binding protein 3)
- ZFP36L1 (ZFP36 like 1 zinc finger CCCH-type)
- SMG7 (SMG7 nonsense mediated mRNA decay factor)
- GPX4 (glutathione peroxidase 4)
- TAF1D (TATA-box binding protein associated factor, RNA polymerase I subunit D)
- ATP13A3 (ATPase 13A3)
- STAT1 (signal transducer and activator of transcription 1)
- DDX5 (DEAD-box helicase 5)
- LOC112694756 (uncharaterized LOC112694756)
- NAV2 (neuron navigator 2)
- SERPINB1 (serpin family B member 1)
- CD46 (CD46 molecule)
- NEK7 (NIMA related kinase 7)
- CNBP (CCHC-type zinc finger nucleic acid binding protein)
- MYH9 (myosin heavy chain 9)
- RPL11 (ribosomal protein L11)
- ANLN (anillin, actin binding protein)
- CCNL1 (cyclin L1)
- S100A10 (S100 calcium binding protein A10)
- ADAR (adenosine deaminase RNA specific)
- CLTC (clathrin heavy chain)
- ECT2 (epithelial cell transforming 2)
- HNRNPU (heterogeneous nuclear ribonucleoprotein U)
- G2E3 (G2/M-phase specific E3 ubiquitin protein ligase)
- CDC50A (cell division cycle 50 P4-ATPase accessory subunit A)
- OSMR (oncostatin M receptor)
- KRT7 (keratin 7)
- MYO6 (myosin VI)

Gene set: Tucidinostat_NCI-H2347
Tucidinostat perturbation in NCI-H2347 cell line (Tahoe Therapeutics)
